DA-79-ZD74_0.01uM
Homo sapiens, Harmonizome dataset NIBR DRUG-seq U2OS MoA Box Gene Expression Profiles

Dose=0.01uM, Acacetin, Melanin Inhibitors;Xanthine Oxidase Inhibitors targeting XDH (Novartis, 5280442)

Link: https://pubchem.ncbi.nlm.nih.gov/compound/5280442
Set type: drug perturbation
Association: gene-drug perturbation associations by differential expression of gene following drug perturbation
Measurement: gene expression by RNA-seq

Increased expression (4):
RRM2 C6orf58 SMPD3 RPS17
